AE-67-FF84_0.01uM
Homo sapiens, Harmonizome dataset NIBR DRUG-seq U2OS MoA Box Gene Expression Profiles

Dose=0.01uM, 4-(4-(3-(Trifluoromethyl)phenyl)-2-thiazolyl)benzoic acid, Retinoid RXRalpha Agonists;Retinoid RARalpha Agonists targeting RARA, RXRA (Novartis, 1483724)

Link: https://pubchem.ncbi.nlm.nih.gov/compound/1483724
Set type: drug perturbation
Association: gene-drug perturbation associations by differential expression of gene following drug perturbation
Measurement: gene expression by RNA-seq

Increased expression (41):
- RPLP2 (ribosomal protein lateral stalk subunit P2)
- FAU (FAU ubiquitin like and ribosomal protein S30 fusion)
- GSTP1 (glutathione S-transferase pi 1)
- IGFBP1 (insulin like growth factor binding protein 1)
- RPL37A (ribosomal protein L37a)
- RPL18A (ribosomal protein L18a)
- RPS15 (ribosomal protein S15)
- APRT (adenine phosphoribosyltransferase)
- ATOX1 (antioxidant 1 copper chaperone)
- UBA52 (ubiquitin A-52 residue ribosomal protein fusion product 1)
- NDUFB10 (NADH:ubiquinone oxidoreductase subunit B10)
- COX8A (cytochrome c oxidase subunit 8A)
- ROMO1 (reactive oxygen species modulator 1)
- RPS29 (ribosomal protein S29)
- C19orf33 (chromosome 19 open reading frame 33)
- HMGA1 (high mobility group AT-hook 1)
- SNRPD2 (small nuclear ribonucleoprotein D2 polypeptide)
- DLGAP2 (DLG associated protein 2)
- NDUFA11 (NADH:ubiquinone oxidoreductase subunit A11)
- RPS7 (ribosomal protein S7)
- UBC (ubiquitin C)
- RPS5 (ribosomal protein S5)
- EIF5AL1 (eukaryotic translation initiation factor 5A like 1)
- RPS16 (ribosomal protein S16)
- UBE2C (ubiquitin conjugating enzyme E2 C)
- LGALS1 (galectin 1)
- MYL2 (myosin light chain 2)
- RPL35A (ribosomal protein L35a)
- YDJC (YdjC chitooligosaccharide deacetylase homolog)
- UQCR11 (ubiquinol-cytochrome c reductase, complex III subunit XI)
- MRPL40 (mitochondrial ribosomal protein L40)
- POLR2F (RNA polymerase II, I and III subunit F)
- PTCD1 (pentatricopeptide repeat domain 1)
- RPS27 (ribosomal protein S27)
- PSMB3 (proteasome 20S subunit beta 3)
- S100A6 (S100 calcium binding protein A6)
- PSMB6 (proteasome 20S subunit beta 6)
- RPL38 (ribosomal protein L38)
- VPS28 (VPS28 subunit of ESCRT-I)
- SNRPB (small nuclear ribonucleoprotein polypeptides B and B1)
- S100A2 (S100 calcium binding protein A2)

Decreased expression (32):
UQCRC2, CENPF, DHRS2, NFKBIA, FRMD5, CNBP, ACTG1, POTEF, RPL36AL, DCP1B, MLXIPL, KTN1, HNRNPAB, BAZ1B, RAB5IF, CDK2AP1, HNRNPM, ARPP19, CYB5A, ATP6AP1, PHLDB1, RITA1, STRN4, CFL2, CAV1,
PKM, SFPQ, ZSCAN29, RTN4, GID8, MAPK1, CPA4
